Gene list: Penfluridol_NCI-H2122
Species: Homo sapiens
Database: Harmonizome dataset Tahoe Therapeutics Tahoe 100M Perturbation Atlas
Description: Penfluridol perturbation in NCI-H2122 cell line (Tahoe Therapeutics)
Set type: drug perturbation
Association: gene-drug perturbation associations by differential expression of gene following drug perturbation
Measurement: gene expression by RNA-seq

Increased expression (100):
- FMNL2 (formin like 2)
- GPC6 (glypican 6)
- XPR1 (xenotropic and polytropic retrovirus receptor 1)
- NDRG1 (N-myc downstream regulated 1)
- APP (amyloid beta precursor protein)
- FHIP1A (FHF complex subunit HOOK interacting protein 1A)
- NAMPT (nicotinamide phosphoribosyltransferase)
- PABPC1 (poly(A) binding protein cytoplasmic 1)
- ACSL3 (acyl-CoA synthetase long chain family member 3)
- JMJD1C (jumonji domain containing 1C)
- TPR (translocated promoter region, nuclear basket protein)
- MAST4 (microtubule associated serine/threonine kinase family member 4)
- TTC3 (tetratricopeptide repeat domain 3)
- KYNU (kynureninase)
- ERRFI1 (ERBB receptor feedback inhibitor 1)
- P4HA1 (prolyl 4-hydroxylase subunit alpha 1)
- RNF145 (ring finger protein 145)
- PPP1R15A (protein phosphatase 1 regulatory subunit 15A)
- HSP90AA1 (heat shock protein 90 alpha family class A member 1)
- CHORDC1 (cysteine and histidine rich domain containing 1)
- GRB10 (growth factor receptor bound protein 10)
- HSP90B1 (heat shock protein 90 beta family member 1)
- LAMB3 (laminin subunit beta 3)
- ERC2 (ELKS/RAB6-interacting/CAST family member 2)
- ARHGAP26 (Rho GTPase activating protein 26)
- RUNX1 (RUNX family transcription factor 1)
- PDE10A (phosphodiesterase 10A)
- UTRN (utrophin)
- SRPK2 (SRSF protein kinase 2)
- PDE4D (phosphodiesterase 4D)
- GOLGA4 (golgin A4)
- GLG1 (golgi glycoprotein 1)
- FXR1 (FMR1 autosomal homolog 1)
- USP34 (ubiquitin specific peptidase 34)
- ITGB1 (integrin subunit beta 1)
- SPAG9 (sperm associated antigen 9)
- KMT2C (lysine methyltransferase 2C)
- SLC5A3 (solute carrier family 5 member 3)
- HIVEP2 (HIVEP zinc finger 2)
- AKAP9 (A-kinase anchoring protein 9)
- GDNF (glial cell derived neurotrophic factor)
- USP15 (ubiquitin specific peptidase 15)
- MBNL1 (muscleblind like splicing regulator 1)
- CANX (calnexin)
- RAB7A (RAB7A, member RAS oncogene family)
- MAGI3 (membrane associated guanylate kinase, WW and PDZ domain containing 3)
- COG5 (component of oligomeric golgi complex 5)
- MYH9 (myosin heavy chain 9)
- RPS16 (ribosomal protein S16)
- CTNNB1 (catenin beta 1)
- RTN4 (reticulon 4)
- ELL2 (elongation factor for RNA polymerase II 2)
- ESYT2 (extended synaptotagmin 2)
- UBR5 (ubiquitin protein ligase E3 component n-recognin 5)
- MAP3K2 (mitogen-activated protein kinase kinase kinase 2)
- EIF3A (eukaryotic translation initiation factor 3 subunit A)
- MBNL2 (muscleblind like splicing regulator 2)
- DIAPH1 (diaphanous related formin 1)
- SPATS2L (spermatogenesis associated serine rich 2 like)
- BRWD1 (bromodomain and WD repeat domain containing 1)
- UBA6 (ubiquitin like modifier activating enzyme 6)
- FNIP1 (folliculin interacting protein 1)
- MATR3 (matrin 3)
- DSCAM (DS cell adhesion molecule)
- AFF4 (ALF transcription elongation factor 4)
- MXI1 (MAX interactor 1, dimerization protein)
- FRYL (FRY like transcription coactivator)
- CCNL1 (cyclin L1)
- HOOK2 (hook microtubule tethering protein 2)
- SERPINE1 (serpin family E member 1)
- NEMF (nuclear export mediator factor)
- TMSB4X (thymosin beta 4 X-linked)
- LRRFIP2 (LRR binding FLII interacting protein 2)
- ELOVL5 (ELOVL fatty acid elongase 5)
- TAX1BP1 (Tax1 binding protein 1)
- MARCHF6 (membrane associated ring-CH-type finger 6)
- NBEAL1 (neurobeachin like 1)
- AGFG1 (ArfGAP with FG repeats 1)
- NOS1AP (nitric oxide synthase 1 adaptor protein)
- PTEN (phosphatase and tensin homolog)
- TNFRSF10B (TNF receptor superfamily member 10b)
- PDPK1 (3-phosphoinositide dependent protein kinase 1)
- SSBP2 (single stranded DNA binding protein 2)
- TPD52 (tumor protein D52)
- JAK2 (Janus kinase 2)
- ANXA1 (annexin A1)
- PDLIM5 (PDZ and LIM domain 5)
- PIAS1 (protein inhibitor of activated STAT 1)
- LDLR (low density lipoprotein receptor)
- PSMD14 (proteasome 26S subunit, non-ATPase 14)
- ZC3H15 (zinc finger CCCH-type containing 15)
- TNIP1 (TNFAIP3 interacting protein 1)
- RAP1B (RAP1B, member of RAS oncogene family)
- CDC73 (cell division cycle 73)
- NFKBIZ (NFKB inhibitor zeta)
- EZR (ezrin)
- LIMCH1 (LIM and calponin homology domains 1)
- GATAD2B (GATA zinc finger domain containing 2B)
- CERS6 (ceramide synthase 6)
- RPLP0 (ribosomal protein lateral stalk subunit P0)

Decreased expression (100):
LMO7, VIM, PITPNC1, FN1, GAPDH, HLA-B, MMP1, SLC38A2, RPL19, RPS8, TPT1, PGK1, YWHAZ, IGF2, MUC13, PTMA, MED13L, C6orf132, BPTF, NAV2, NUP98, WASF2, FTL, STAT1, EGFR,
MSI2, SEMA3C, TMSB10, INTS6, CEACAM6, RPL7A, HIPK2, IER3, SMG6, LRRFIP1, METTL15, CRADD, MAML2, PMEPA1, CEMIP, LDHA, MMAB, TSC22D1, RPS11, MLLT6, EXOC2, RPL15, NKD1, SNTB1, ZNF638,
SHANK2, DENND1A, SPTBN1, LRCH3, RPS6KA3, CSTB, DNM2, LASP1, IMMP2L, SLC25A51, PSD3, RSAD2, CYP3A5, RPL38, KHDRBS1, KDM4B, RBM15, CAMK2D, AK1, APLP2, FAT1, ASPH, AGAP1, NSRP1, MUC16,
GULP1, AATF, HMGB1, RPL35A, B2M, NALF1, ANKRD10, EPSTI1, SCLT1, CD44, ABHD17C, INHBA, MGAT5, CDC42BPA, ZSWIM6, RABGAP1L, GPHN, COX4I1, SPDYA, H1-0, GOLGA2, RPS10, IFI6, AKAP12, KIF13B
